Silenced gene: ZNF675
Species: Homo sapiens
Database: CM4AI KOLF21J CRISPRi Gene Perturbation Atlas, Harmonizome

Up-regulated genes (232):
KLRK1, NACA2, C4orf50, DBH, OAS3, PLA2G2C, PTPRH, SELENOK, SMTN, NUB1, CHEK2, PTH2, TBC1D10B, FNDC8, IGFL4, SULT1A2, LRRC15, RPTN, TBC1D31, ANGPTL5, FAM237B, FTO, GRIA2, C1orf162, PCARE,
SLC22A10, ERFL, MAN2A2, PDIA2, MAP3K13, PIP4K2C, TENT5C, MCM4, GFI1B, HCRTR2, ST3GAL6, LAMP3, CCDC42, ANKRD33, KCNA6, SMPD3, SCAND3, BATF2, ASGR2, ERICH4, RABGGTB, FPR2, HAL, VTCN1, DKK2,
PAX8, PROX1, SIM1, PNPLA3, THAP4, C1orf232, TYROBP, ACTL10, AJM1, ADAM8, RASGRP3, SCEL, STOML2, VWA3B, C12orf71, BRINP3, ECM1, IL33, STAM, TMPRSS11A, LCP2, UBE2U, ROM1, DNAJC5B, PCDHA6,
TRPV6, ACP4, TEX13C, GDF6, CNTNAP3C, YAE1, SPDYE2B, IL12RB1, ERMN, GNGT2, GRM6, MTRF1L, SERTM1, TNPO3, ODC1, MOG, C7orf57, PROX2, HHLA2, YIPF7, PDE6A, PLA2G4B, PRR35, PRDM12, ALLC,
SLX9, RPL22, CDKN2B, SPACDR, PIGC, PRPS1, SLC39A5, NELFB, PRR22, GRIN1, HMGN2, CRTAP, GPR35, C15orf61, SPMIP9, RNF17, MPIG6B, PLPPR4, RPS8, TUBA3D, STAG2, CORO6, TEX13B, ADAM2, MALRD1,
IRGM, GIMAP4, B3GNT9, POLR1B, TAS2R20, PTPRQ, OXCT2, ASIC3, FAM221B, PPP1R14B, RHBDF1, TAS2R13, TMEM217, ADIPOQ, TMEM215, CABP7, PRSS21, CMTR1, ZNF679, NIBAN3, ZMYND12, ANGPTL7, PDZD9, MTMR6, CDKN2C,
EOLA2, EIF2S3B, EGR3, PRSS38, DYNAP, SLC36A2, SLC6A12, CD177, VCX3B, DERL3, CYP2E1, TEX14, RD3, TLE1, ZNF503, GOLGA6C, LORICRIN, PLA1A, SH2D1B, CCDC154, CD163, MUC6, ROBO4, RERGL, CLDN34,
NEU4, EMCN, SUPT20H, TMEM44, TAS1R1, GBA3, MRI1, CACNA1S, CD82, PAX6, USP26, GREM1, SERPINB11, TPPP, MYF5, COMMD9, SFRP1, EIF3M, CSNK2A3, RTL6, CNTN6, PCDHB4, PET117, KCNJ9, DCBLD1,
NUP58, PCDHB13, C14orf39, ST6GALNAC1, BIRC3, ANGPTL3, MAL, DNAH6, ELAVL4, ITGB2, ASB18, CTRB1, TGFBR3, CAGE1, LOC107986837, TMEM120B, ALOXE3, NDUFA7, CCL25, CD5L, CC2D2A, PTGS1, UCP1, LETM1, IL2RA,
ZNF835, RPL14, CARD14, HECW2, ZNF260, GCNA, MUC20
